Gene list: GSE225656_0_v_1_tsc2_mouse
Species: Mus musculus (genes given as human orthologs)
Database: Harmonizome dataset RummaGEO Gene Perturbation Signatures
Description: tam 65 wt replicate 39 lung cell line mvpc male strain c57bl6/b129 mix vs tsc2 ko f replicate 39 âµl lung cell line mvpc female strain c57bl6/b129 mix / (RummaGEO, )
Study: GSE225656
Link: https://rummageo.com/term-search?q=GSE225656
Set type: gene perturbation
Association: gene-gene perturbation associations by differential expression of genes across RNA-seq samples from NCBI GEO
Measurement: gene expression by RNA-seq

Increased expression (976):
MARVELD1, OXCT1, IL17RC, PABPC1, RBFOX2, STARD13, KCNIP3, ADGRE5, NDST1, ATP8B2, CORO1C, MAN1B1, NKX3-1, KPNA7, DMWD, FHDC1, ROCK1, CKB, SLC38A1, NNT, SLC11A1, ADGRL4, RNF220, SCMH1, SLC12A1,
GGA1, GPR17, AP2M1, RXFP3, GLIS2, CNN3, XKR8, VASN, EHD1, PLS1, SESN2, VIT, SLC25A45, MCUB, KLHDC8A, AIRIM, DGKG, PRRT4, SPART, COLGALT1, OSBPL5, TRARG1, ARL4D, FBXL7, TPCN1,
MMP17, ATG3, ADGRG6, AKR1E2, SEPTIN9, C1QTNF12, TRABD2B, ACAP2, EPS15, PIK3CD, ANAPC2, LPCAT2, TPCN2, FOXJ2, FOLR1, FYTTD1, JAKMIP1, PTH1R, GATA6, GID8, FLOT1, TAOK2, NOTCH1, ASB7, FXR1,
ADRA1B, NIBAN2, CAMK2G, PDLIM2, TIMP3, ANKRD27, IGSF3, VAV2, DOLPP1, ZBTB5, GATAD2B, NELFB, SLC20A1, HAPSTR1, CRACD, AHDC1, TRIM46, RIC8A, CPOX, JUP, DDR1, PCDH1, PDPN, WTIP, ARVCF,
SUPT20H, PRRX1, SIRAL2, NCKAP5L, SH2D3C, PDE4D, TPM4, FNBP1, IDH2, UBTFL1, DCAF12, PRSS23, CDC42, JAM2, ZBTB46, TRIM47, SELENON, PIGK, AIF1L, RAB30, PRUNE1, PXDC1, CDIP1, IKZF2, ZEB2,
PARP8, TSC22D2, MAN1C1, TLR6, EGFLAM, CCT8, ANKRD13B, ENTR1, NFATC1, COL8A1, INHBB, COL4A2, LUZP1, EMD, TUBA1A, DNMT3A, FTO, LHFPL1, CADM4, HEG1, PCDHAC2, TRIM44, RNF14, FKBP1A, MVB12B,
PDCD5, APBB1, BLCAP, CEMIP, RGS10, JDP2, RHOG, TMEM267, TNRC18, MTNR1B, NEO1, CCDC68, ARHGEF2, MYH9, PKIA, GLIPR2, PTGIR, SH3GL1, COG6, FAM110B, ZBTB7B, TRPM5, SLC4A4, FAM124A, CACNB3,
DOP1B, NEDD4L, HRCT1, PLA2R1, LIMA1, FBXO42, DISC1, NUAK2, NGF, ABLIM1, BOK, EBF4, ITIH5, HOXA5, CRY2, PAPSS2, ANXA1, PRRC1, EEF2K, EOGT, CAMK2D, ARHGAP12, SLC25A25, EPS8L2, ITPRID2,
CELF4, RFLNB, BACH2, DOLK, PPARG, CEBPG, ASIC1, C3AR1, SETD7, URM1, SEC14L1, RERE, LINS1, SCEL, DPF2, STAU1, HVCN1, B4GALT4, TMEM87B, MBL2, LETMD1, DRAM2, PCDHGA12, OSBPL2, LIMS2,
ADAMTSL4, TAOK3, NECAP2, SNTA1, ADAMTS5, ITSN1, VAPB, C3orf70, WASF2, NRAS, SYT11, ANK2, IRAG1, BBS5, SHANK2, SLC25A43, SLC25A17, GAB2, GNAI3, SALL1, PTRH1, LOXL3, DAP, ZBTB10, COL11A1,
SLC33A1, TM9SF4, EPHB2, SERPINH1, IFNAR1, MAOB, KPNA4, SEMA7A, KIRREL1, SMTN, AGRN, SEPTIN8, EIF2S3, EFS, ELF2, PFN2, CNN1, PGPEP1, TTC17, ACOT11, ECE1, IL1R1, NIPAL4, ANXA3, STK39,
GUCY1A2, CERS6, FAM20A, RASL11B, SUMF2, PLCB4, KDM6A, RNF141, SHANK3, GGA2, TSPYL4, RBMS3, PLEKHF2, TRIM3, SIPA1L1, MOGAT2, EPS8L1, MAOA, CREB5, INPP5F, BCL2L2, RPRD2, HYKK, EHD2, PLEKHG2,
RARG, C10orf71, CCDC187, MSTO1, TRNP1, SYNPO2, RSU1, ERI3, ZFPM1, BRWD1, ARHGEF25, AARS1, GGT7, ENG, TRMT2A, SYDE2, TSHZ3, ST6GALNAC4, IQGAP1, CDK5R1, PHACTR1, C6orf118, CDK18, ABHD17C, GIPC3,
ARHGAP29, APMAP, TPM2, PSMA8, ATP8B1, PTX3, SNX18, ACTA2, NPNT, EXOSC8, AKAP6, SLC4A5, NR3C1, HP1BP3, SEMA3B, FKTN, GRK5, ARHGEF11, FBN1, SYNC, SEPTIN5, RND3, KCTD15, PTPRF, COCH,
EBF2, SORBS2, LSM14A, CAPNS1, SASH1, RCN1, VGF, SLCO1B3, CLK3, DCUN1D3, PHLDB2, WDR5B, ZNF771, MCL1, EMP1, CFL2, CCDC81, SLC49A4, ZBTB34, TMEM41A, PARP3, BCL10, EIF4E3, PNPT1, DMPK,
CD99L2, RADX, FZD4, TNK2, FADS3, MYADM, EBF1, ZSCAN20, ZNF362, STX2, CLIC4, CREB3L1, TANC1, ASAP3, PCDHGC5, POFUT4, ZC3H12A, SLC29A1, JCAD, VPS45, HOXB7, NFIA, SLC5A7, GLO1, CACNA1A,
CCDC80, CD53, GAB1, BMX, LPL, TTLL7, GTF2H1, CYRIA, HDAC7, FAH, GPR26, KLHL22, ARHGEF10, PPP1R12C, GALNT1, UFD1, PCDHGA11, TRNAU1AP, COL4A1, MAP7D3, ERLIN1, CYP2U1, ALDH18A1, FNDC3B, PLXND1,
AGL, SNX7, ACTG1, CHST14, PPP1R14A, ECM1, PERP, BCAN, VCL, SORBS3, SAMM50, ATF5, UFSP1, LHFPL2, CLIP3, ASB8, CTNNAL1, BHLHE41, SYF2, USP16, PLEKHO1, MAP3K7CL, APOE, SSBP2, CUL9,
RPN2, SPTA1, GPATCH1, NES, AS3MT, RPS3A, NCEH1, ACO1, SLC23A2, PRKAB2, LDAF1, KCTD17, CARD6, C9orf78, TOLLIP, CPT2, CALM3, SMIM3, MASP1, RRBP1, ZSCAN29, FYB2, REEP2, SCN2A, LOX,
MOB2, NID2, JOSD2, ZNF436, BID, PRSS36, ITGB3, EXT2, BCL2L12, ASB16, ZBTB7C, TEF, FADS2, FBLIM1, B3GNT3, TNFRSF1B, LRCH1, ST6GAL1, EYA4, LIFR, LRRC15, CDON, FAM20C, ARHGAP21, IK,
TGFB1I1, KDM4A, SNX4, GSN, RNH1, NEB, ZDHHC8, CELA1, SNAPC3, CNOT12, MYOT, CGGBP1, HEBP1, ZNF597, ZDHHC20, ANGPT4, ZDHHC18, ZC2HC1A, MAML2, HERPUD2, ADCY6, ANGPTL2, ARK2C, INPP5B, CRIP2,
ENTREP3, P4HTM, TP53INP1, MMP28, TNFAIP2, PLAC9, NUDT16L1, PADI4, RP9, KDM5C, JAK1, PYGO2, PDLIM5, JPH2, JUND, KATNBL1, RICTOR, RECK, MYOM1, TMEM43, WDFY1, TMEM234, ZNF205, DDAH1, CRELD1,
VPS26C, NDRG3, ALDH1A3, MGAT4B, PPP2R5B, DVL3, TMEM184A, SLC1A6, ANGPTL1, ACTN1, RAPSN, BEND6, PDIA5, LYNX1, AMMECR1L, PKP4, THSD4, MEGF8, AFAP1, WIPI1, SP100, RAF1, CAMK1, C19orf12, KIF1A,
RNF114, EEF1D, GPR176, FLOT2, EDF1, C2CD2, ARHGEF10L, CRTC3, DAPK1, BICDL1, RBM15, AKIRIN2, CDKN1A, CD81, THTPA, BOD1L1, LMOD1, PRKAA2, DNAJB4, VIM, GGTA1, SLC35H1, GUCY1B1, LRRN4CL, RELL1,
SEMA5B, ASS1, DCAF10, SAMHD1, CDC42BPG, JRKL, RAB6B, PCBP2, DUSP8, DISP1, PIGT, PRKACB, AGXT, HMGN1, FES, CSRNP2, CAPZA1, IFNGR2, UBE2D3, EVA1C, ELP4, COPB1, DOK5, HYAL1, BAG5,
ARFIP1, CAPN5, ZFP90, TMEM186, CEPT1, TAGLN, NEK6, MGLL, AP2A2, RNF11, LENG1, ZNF503, PDLIM1, SNCG, CMTM6, SH2B1, CELF2, PRKAG2, SH3TC2, ENSA, ARHGAP45, PITX2, RNF19B, ARHGEF19, AKNA,
AK2, ARFGAP2, UTP11, PLCXD2, MAN2A2, LAMA5, ADRA1D, ZFHX4, CDO1, CPEB1, CERS4, PSMD8, USP33, SARS1, TLN2, SYNM, MYPOP, EHMT1, LYSMD4, MRPS12, IMPACT, MAP3K10, SUN2, CRYBA4, CHFR,
ATXN10, FOXN3, CIART, AQP5, LZIC, PGPEP1L, CHST12, LARP1B, MTHFD2, GLIPR1, SLCO2A1, COX18, OSBPL11, ALDH4A1, ARHGAP42, COL5A1, KCNJ15, ARFGAP3, RIN3, RAPGEF3, C22orf15, NRXN2, PHF13, WNT10A, LGR4,
BRD3, TMEM164, RASSF3, MMADHC, DACT3, FOXC1, DNLZ, EDN1, STK40, SLC6A17, SORBS1, ZKSCAN7, FN1, ARHGEF39, CD151, SRC, UBN1, MED8, ANKRD1, PPM1E, CAP1, PCGF5, CD2BP2, ZBTB42, PLTP,
FOXS1, GALNT2, CFAP100, GDNF, TLR1, CTH, VAMP5, PGBDF, CDK9, MAP6, C18orf54, MCF2L, LIN37, INAFM2, H2AJ, RAMAC, CDC42EP1, CD80, DYNC1LI2, EFEMP1, SLC1A4, EPB41L4B, LDLRAD3, INPP5A, KIAA1671,
RXRA, ABCA1, FBLN5, KIAA0319L, ACVR1, KLF3, ARNT, GPR107, RASL12, MANBAL, PTPRJ, AFF3, WDR47, MRPL9, PKDCC, TUBB3, DENND2A, B4GALT2, SLC7A11, SEC24D, OAZ2, ST3GAL3, TBC1D31, A4GALT, ARHGDIB,
CDC25B, IGDCC4, PLEKHG3, POLD1, REXO2, ANKS6, ZNF768, PKN1, HECTD3, MXRA7, DLG1, CDC23, LGALS9, EED, PRCC, ADAM19, DCBLD2, VDAC2, HSF4, SH3BGRL3, LDB3, NAALAD2, RNF19A, TMEFF2, PDE7A,
DBN1, BBC3, FHL1, CTXN1, PHGDH, GPSM1, SLC48A1, RUNX3, SLC16A6, NAPG, S100B, HUNK, PMP22, TMOD2, MCAM, TRPV2, MUTYH, PDGFD, CMTM4, MICAL2, CARS1, ITGA10, CD248, TRPV4, AGBL2,
FAM114A1, LRRC32, PDXDC1, LRP3, GADD45G, TSPAN2, DLGAP4, DPF1, ADAMTS12, SUSD2, TVP23A, NUMBL, ATP2B4, RET, POFUT1, EML2, PDRG1, MEIS1, LIX1L, CNDP2, S1PR3, TRAPPC3, CORO2B, FOCAD, AKAP5,
ATXN1, ADGRL2, CTNND1, UBE2V1, FAM89A, SMAP2, MAPKBP1, TARBP2, UPP2, TRPC1, TNFRSF11A, FRMD4A, CCN5, PLIN4, PDGFA, ZNFX1, GDF15, PHF21A, CCDC9, SHC1, STX12, AKIP1, SLC39A13, ANXA5, CASP9,
RBPMS, SIX2, SLC35A1, HIPK4, RGL1, ABITRAM, THY1, ADAM9, SEPTIN11, PIAS3, DEPTOR, C1orf198, SMG5, BCAM, MAP2, CCDC141, FBH1, PEDS1, YARS1, CA13, NFKB1, AP3M2, SCN1B, LXN, CZIB,
TTL, VPS8, THBD, DUSP1, PLOD3, MAP1A, BCL11B, NOTCH3, RAB3D, CH25H, TXN2, TMEM121B, SLC9A6, DDAH2, KIF7, S100PBP, C1orf52, PDLIM7, DFFA, EGR2, MTSS2, FAM219B, PPP1R37, CCDC134, CYP26B1,
PTBP2, GSK3B, SNX16, ZHX2, ZBTB47, MANSC1, PMM1, EPHB4, ANO6, MTFR1L, NCBP2AS2, TBX18, ARFIP2, GRIA3, UTRN, S100A10, GLYR1, VAMP3, ADAM15, ME3, LRATD2, P3H1, NEXN, MLLT11, TSPAN17,
ZNF865, ILK, APP, ALKBH3, CYP1B1, PBDC1, ME1, RHBDF1, USF2, TSSC4, RARRES1, MARCKS, ACOT8, NARS1, SLC43A1, MAZ, CTDSPL, BCL9L, HIKESHI, PLPP1, RBM17, NACC2, WDTC1, ST6GALNAC2, MYOZ2,
DAB2IP

Decreased expression (1164):
MAPK13 TSFM BAIAP2L1 SFXN1 TPD52L1 CDH13 PPP1R9A TSPAN11 CLU ARRDC3 DHRS7B PTCD3 INPP1 CAB39 ZNF213 XRCC5 KLHL1 SLC20A2 ARPP19 LIN28B SPMIP4 GMPR GDF11 YEATS4 TBX2
GCC2 ARHGAP28 TARBP1 ATP6V1H TSPAN31 AGGF1 CLPTM1L ACSBG1 REV1 RP2 HCN2 IARS2 RTKN SDR42E1 TMEM183A CMTM3 XIRP2 TTC1 ANTXR2 NSL1 C7orf57 DCPH1 GLA IRX1 PTGIS
URGCP FNTA RAB1B PLK2 EIF4A3 CHST3 UACA REEP3 PWWP3B ECI1 HSPA12B IGF1 EZR PRKCZ TBC1D8 MGAT5 PALS2 F2RL1 NCOA2 TTC8 NCKAP5 ENPP5 WTAP PDK3 RHOBTB1
SCAMP5 MPZL3 HACD3 WDR12 PCDH17 RAD18 YES1 MSRB2 EPHX4 LAMB1 MRE11 ARHGAP17 HMGA1 P2RY2 TMEM117 POC1B ACTR1B GET3 PLEKHB2 ZW10 FOXQ1 CNOT6 ATRX SCAMP4 PARD3
DYRK2 PTGS2 MMP13 KITLG GIGYF2 RAB31 AHCTF1 UPP1 FCHO1 EIF4EBP2 MLKL KMT2E IL17RD SULF2 BLTP2 IDE NT5C3B PSMD1 IMP4 QDPR B4GALT3 GRHL1 LMBRD1 RBFOX1 RNF32
SMARCA1 PLEKHM3 TBC1D32 CLEC11A PTPN12 TREX2 PHF21B ACADL LAS1L GGT1 CNOT2 CRYL1 SMIM10L2A USP37 SGTA GRAMD1B GABARAPL2 SLC67A2 SDCCAG8 COMMD8 SLITRK5 STK16 SLC17A5 FZD3 SLC49A3
ITGB1 LOXL4 MEF2C SLC6A15 SNX3 ERCC6L2 LTBP3 ARAP3 AFTPH PCYT1B SPMIP7 PID1 RIC8B FAM78B ANKRD33B ZNF142 PIGQ UCN SLC16A2 LAPTM4B RRP1 CHMP1A ATG5 TMEM106B MBOAT2
MPZL1 CFAP97 YWHAQ TSPAN18 AGAP1 OXNAD1 CD14 NAP1L3 ARHGEF26 H3C1 MDGA2 NFKBIZ PTPRN MCM3 SEC63 PGAP6 SIGLEC15 OLFM3 ARFGEF1 GTF2A1 MCF2 ZDBF2 DENR TRA2A GTF3C6
MLH3 FASTKD2 MYO6 ASXL3 TPGS1 ITGA3 PTPN3 ROR2 VCAN POLR1F STK26 LANCL2 FXYD5 C6orf62 ARRB2 ST3GAL1 ANGEL2 CPLX2 HERC4 GFPT2 PLEKHO2 ACKR3 RFC5 LRRC20 ADAM17
HSPB7 NT5DC1 PPIL4 EIF2AK1 GJC2 S100A16 ST3GAL4 BEND5 LRP5 ANKK1 REX1BD FHIT ARPC3 CLIC1 RELCH WNT10B CDKL2 NDUFA10 ACSL4 UXS1 EPOP TMPO TPR MED23 HPF1
MAP4K4 CCK TIGAR SAP18 STC1 MAB21L1 CUL3 GSDME BMP5 PSMC2 TASOR2 NR4A2 ITM2C HES6 BEST3 FARP1 PDCD2 CCDC22 CD1D EMILIN2 P3H2 GLUL NAF1 STXBP2 WRAP53
SPINK5 ABI2 NUS1 PSMD12 TBC1D15 MRS2 ITPKB SNRPD3 VCPIP1 PAX3 ARHGEF7 KBTBD2 TSPAN7 FBXO28 PPM1G EDEM3 C14orf180 ENO3 MYCBP2 ABTB3 VEGFC PTGS1 ASCC3 ITGBL1 ADGRA1
CRLF2 FLI1 BLOC1S1 ZNF451 AMACR SMG8 PIP4K2C CGRRF1 CDC73 HACL2 AHI1 ENHO RAB5C LRP1 RASAL2 PNPO NELFE AREL1 STX7 CAMK2B MBNL3 SDR39U1 DIPK1A CEP170 B9D1
CD164 CDKL5 USO1 RPS6KA3 METTL13 RETSAT PGF ERRFI1 KLHL13 SHOX2 LNX1 RRP15 MCM9 PLEKHM1 KLF8 AMDHD2 PTK7 RAB5B SYNJ2 CEP57 PDE7B KLRG1 ATXN7L3B CPZ EXOC3L4
BTD ASAH2 SHISA4 ATP6V0C RNASEH2C EVA1A SNCA USP42 TNNT2 SMYD2 RNPS1 ORMDL2 IFT54 SLC8A3 STEAP3 OLR1 UCHL3 GRTP1 KANSL3 SHC4 TSPYL1 TLR3 NPY1R TBC1D5 DOCK8
ADORA1 SPG7 SLC35F1 SLC25A15 ORMDL1 SMAD3 CRACR2A LMAN2L ATP1B1 CEBPB LDHB NICOL1 MIGA1 CEP85L ABCA7 TMEM9 ASB4 PRKCH LSS GGCT PLPP2 EGFL7 LAMC2 ARL4C WNT5B
SLC16A13 FIG4 FOSL2 PGAM5 RGS17 ASB13 FST GALNT4 INAVA SGK1 SNX9 LY75 ARID5A G3BP2 FAM32A CGNL1 OCIAD2 ARL8B CAPN6 USP29 MSH3 SERINC1 SH3BGRL2 GRAMD4 MRPL19
PRICKLE2 POLRMT EXOC3L2 TBC1D8B CRISPLD1 CAST KHK KIAA0040 BZW1 ELOVL4 SLC39A8 MFSD6 SFT2D2 ARSB PLCG2 CPA6 LMO1 SMIM19 ZC3H10 RIC3 TMEM131 ZFP36L1 PDP2 RNF149 DAAM1
MAP3K14 SLC12A7 DPY19L1 COG8 S1PR1 ASTN2 RCHY1 PCDH11X PA2G4 MRPS9 ZFAND4 KIFBP SAXO6 TBX4 SIRT1 CRYZ DMRTA2 IDS UBE2D1 TGFBR2 KATNAL2 LIG3 TGFBR3 PRRG3 TMEM179
DGKK PALD1 SGPL1 C1orf53 TRNT1 DTL MND1 ZBTB38 INTS7 ASL OGFRL1 UGGT1 MOB4 GAL3ST4 PHF3 CRADD SCAMP2 ARMH4 GREM2 TARM1 TUBG1 CREB3L2 UTP25 LACTB2 PTP4A1
BORCS8 IGF2BP1 LTV1 FHIP1A SINHCAF SAMD12 PCTP ENTPD1 XPR1 BCL11A GNG7 RNASEH2A PIGM ADCY2 DUSP6 IFNGR1 RBM46 HDAC9 ZWINT GALNT17 STAT4 GJB3 NIPSNAP1 ACBD6 PPIP5K2
ALCAM ENPP1 SLC12A2 DIS3L2 FXN SGIP1 DMRTA1 VPS35 VPS4B CHUK ARPC1B TIMM13 PEX19 HUWE1 STX6 SRD5A3 NLRC3 TMEM209 USP21 BICD1 NOP56 HDAC4 UBXN4 TFAM PAK6
RAB3GAP1 SACK1A TCF7L2 MFNG PRDX2 NAB1 ANO1 CAND1 GLRX MSLN MIPEP DSEL CSPP1 NIFK PTTG1IP SDE2 EPHB6 OLFM2 ICA1 SAPCD1 DYNC2LI1 ATP8B4 NUBP2 NFIC STARD3
GRIN3A IBA57 AVL9 PTPRU SERPIND1 BBX RAMP3 TP53I11 PDIA4 LRP10 KLK10 WASHC4 BCL6B SYTL4 DNM1 TTLL4 ITGA7 NUDT9 CMAS PCDHGB4 PSME1 PRIM2 AKAP11 ARMCX4 LATS1
EDIL3 SDK2 URB2 SLC25A23 FAM241B GGPS1 ZBTB41 KLK8 NMNAT2 NFAT5 STX11 DNM3 DACH2 ABCG2 KLHL4 SHISA2 FBXO30 ERC2 FLT4 MAK16 FAM216A TRPC6 TOB1 SPTLC1 WDR75
WIPI2 EDA HSF2 VMA22 MATN2 MYO1D AP1S2 METTL18 NRN1 SLC25A30 NR2F1 DTYMK NLGN1 LTBP1 GTF3C2 CCT6A MED16 FAM110C CLPP POLR2J FH NOPCHAP1 CIRBP IL1RAP CNNM3
PIKFYVE PLAAT1 RBPMS2 CSNK1G2 MON2 MOB3B PHACTR2 MRPL15 RTCB LBHD2 NEK7 MUSK DNPH1 HOXB9 PTGES3 KLHL29 AAMP CWC25 LEMD3 FRY MED12L IRS1 DNAJA4 UCHL5 HCN1
ADCY7 CDK4 CXADR RDH5 CCBE1 AQP8 MTHFD1L GPRC5A NTM ENPP4 DTHD1 TBX3 GALT CENPV WWP2 RPS6KA6 TRERF1 LLPH TWIST2 RAB21 SOAT1 HSP90B1 PHC1 KCTD8 MITD1
RLIM FBXO7 DAGLB AIG1 MOXD1 GPD2 ELAVL2 PTPRK TMEM237 SMG7 HDAC2 TCEAL3 APOO SMARCA2 SMARCB1 PSMA2 POU3F3 PRSS56 TIPRL PNKD PAPPA HMOX1 FOXF2 FGF7 MAP3K9
LYRM4 NOTUM CD109 LDAH XTBD1 DNAJC14 TPH2 NAP1L2 HAS2 KIAA1217 TERF1 ZKSCAN1 SOCS5 NETO1 SYT13 DNAJB12 SYN2 TENT5D PPP1R7 MGAT4A TMEM176A NDUFS7 PCYOX1 ERO1B GMFB
LCOR RPS27A SLC46A1 CHST11 NBR1 PTGES TAP2 CBFB SMARCC2 DDX59 SERINC2 LPAR1 GCH1 HOXC4 GCSH CASP14 EXD2 GPRASP3 TSC22D1 HERC3 GPR149 NDFIP2 ACP6 DDX41 SLX9
GJA1 BCHE STAU2 SSBP4 CLVS1 CDK2 TCHH ZCCHC18 FGFR1 TSN GAS7 MDH1 EIF5B RGMB ID2 LHX8 RRAGB NAV3 FMO2 EIPR1 MGST1 PCNT THEM6 DRG1 CLMP
SUCO PHEX SEMA6B CRTC1 PCSK9 CTPS2 RHPN1 CDC34 SECISBP2 MAGEL2 CASP8 SLC35G2 TBX5 TCAF2 LRRC10 PHF6 VASH1 SLC2A6 MECP2 SCCPDH SPRY2 RCAN2 DCUN1D4 CDH11 UBQLN2
ALG11 DPYSL4 SPIRE2 ELK3 ATP8A1 METAP2 MRPL42 TLR2 NAB2 NOP58 GUSB RIMS1 CLEC16A ANK3 IL2RG PLEKHA5 SLC25A3 COASY VPS26A SATB2 NR2C1 SOCS2 THSD7A CACNA1G ADIPOR1
RRS1 TFE3 ABCA13 BMPR2 MAP3K15 ATRNL1 HSD17B12 ATP6V0A2 HSDL2 C1orf21 ZFHX2 SLC19A1 EEFSEC DAPK3 DPYD KLHDC10 PROX1 SEMA3A HMGN5 KCNQ5 DENND3 TBK1 EN1 HTR2A SF3B1
CCDC93 YOD1 SCYL3 IL13RA1 CLPX STK11IP SESN3 CD24 AGMO SCYL2 LPGAT1 GMNN BIN3 TNS3 VANGL2 GTF3C3 ING5 BRDT IDH3G PCDHGB1 RORB PSMD7 MRPL12 PARD6B NCSTN
KDSR SUPV3L1 FAM20B FPGT TMEM259 AVPR1A WDR43 ZDHHC17 RPF2 PXYLP1 DOK6 RNF130 IPMK NEDD1 TOR1AIP2 LHX2 SLC25A5 TRO LINGO2 TMEM231 COPA SEMA3F ALDH9A1 MARK1 VIPR1
DYRK3 AARSD1 GATA4 PYM1 IER5 FNDC3A OR10W1 RGS7BP CCR1 CACYBP UBN2 SULT4A1 RASA1 ULBP1 ECHDC1 PGAP1 ABHD17A TCF24 CCDC85A GATA3 ORC6 NABP1 ORC2 RASGEF1B KRT18
RASSF5 LRP11 LST1 GALNT7 SGSM1 PCLO IL33R TAFA5 TMEM154 WFS1 ADAT1 DOCK4 TFPI2 THRB C1GALT1 UBL3 C1QTNF3 SORL1 NDRG2 MLPH COPS8 PARD3B DMRT2 WDR6 PWP1
NUCLEOLIN RUNX2 SIX4 ODAPH ZDHHC12 CARMIL1 RNF144B STAT6 CIPC ESYT2 TMEM177 PPP2R5A PRRC2C RO60 PLCL2 KDM1B BTG1 ABHD6 TECR ELAPOR2 GALNT11 LRATD1 GSTK1 TRAF3IP2 IL18RAP
ARPC5 UHMK1 COPS5 HOXA11 SPON2 PDGFRA ATP1A3 SEMA3C THUMPD2 CIAPIN1 MTFR2 CNTN1 GREM1 NIPAL1 FOXF1 CNKSR1 NT5E NHLRC2 ZNF655 DNAH6 ARAP2 ZNF281 SPSB3 PLEKHH2 GNPTAB
CDHR1 FGD4 ETV1 CLN8 ENDOD1 DACT1 LHX9 ERN1 WDR17 MTCL3 CDK19 SLCO5A1 CD300LB LPCAT1 PCDH19 TMEM176B SIAE WBP1L TRMT5 EIF2D APLN LTA4H WASF1 BHLHE22 IRX2
BTBD8 RPS6KA1 PBX1 MBP SLC16A11 DOCK3 TAGAP RFX2 ZKSCAN2 HDDC2 OTUD4 MAP1LC3B CCDC127 KCNJ8 CAMSAP2 METTL25 VPS37A ADCK1 PPP2R1A PABPC4L GNAZ GALNT15 RNF213 CATSPERE PRIM1
FRK ABHD3 KIAA0408 TEN1 EPS8 APLF NDUFS2 DRC8 LEF1 BAALC PLPP3 CCDC149 PHYHIPL TRIP12 PFDN2 QRSL1 HOXA10 HAUS2 PNO1 NBEAL1 ZC3HAV1 NDUFS1 C11orf97 NOD2 TLE5
RGS20 EDARADD RAPH1 VTA1 SRGAP3 RANBP2 COQ2 SELP DESI2 RHNO1 CD274 USP54 JMJD1C CNNM4 MLXIPL CHRNB1 TIMELESS TIMP1 SLC35F6 METTL1 HAS1 CLCN5 PLA2G4A RIMS2 AKR1B1
RREB1 NOTCH4 TRMT11 RETREG2 HSPA4 NAAA FGF10 RFTN2 FUT9 LRP4 ATP5F1D EML5 CDS1 ITM2A LGR6 SMG6 TEX26 MACIR SCAP CNOT11 KICS2 ATP5F1B CNOT9 PFKFB2 DEGS1
NDN HOXA7 APOB POLR3B CCT2 PTPRC RSPH9 TRHDE CACNG8 PLEKHA6 CDA CSGALNACT1 ESM1 DARS1
